Organism: Homo sapiens
Source: Enrichr library RummaGEO DrugPerturbations 2025
Set type: genes differentially expressed after treatment with a drug or compound
Resource: https://rummageo.com/

Up-regulated or higher (771):
GPR68, SIPA1L2, STAT6, RECQL, CXCL8, LAMB3, NCF1, PLEK, ELOVL5, ZNF789, CACNA1E, GGNBP2, CTDSP2, LRRC57, ARF4, ZNF213, BIN2, PTPRC, TYROBP, TSPAN14, SH3BP1, RNF125, ADAM9, LIMK1, ZNF528,
SEPSECS, SLC9D1, AARS1, TOM1, CCPG1, IRF1, TCAF1, PTX3, MRC2, ANXA6, SCPEP1, FANCI, DPYSL2, TPST2, ZFAND3, TGFBR1, SIGLEC5, DUSP16, KIFC2, ARL6IP1, FGFRL1, QPCT, MAP3K3, MINDY2, BHLHE40,
SGO1, SLC1A4, SPATS2L, FBXL5, PRKCD, BIRC2, LIF, SDCBP, CRY1, MXD1, HSDL1, SESN1, TFE3, RENBP, PLXNC1, RAB37, KMT5A, TMEM154, TM6SF1, RNF103, ATOSB, ARHGAP33, ACVR1B, RUSC1, SV2A,
RHOBTB2, SYT12, PLK3, ZC3H12A, CTSD, JOSD1, ANXA9, KCTD7, UBL4A, KLHL36, CD83, GPNMB, ABCA7, TBL1X, TCF19, SDC4, SOAT2, ORAI3, EFR3B, MIDN, SLC27A3, INHBE, SMIM3, GDI1, ADIPOR1,
ITM2B, AKNA, SQSTM1, SYNJ1, SGCB, S100Z, CLIP2, NEK8, SAMSN1, IER5L, FURIN, SP2, DIAPH3, TNFRSF13C, DOK4, CSTB, SPTAN1, CCL5, TPM1, CARD19, LOC102724023, DSCAML1, HNRNPUL2, KCNH8, IFI6,
RASSF3, LASP1, ARSG, ARL6IP5, ACSL1, TMC6, HPCAL1, IL10RA, CORO1C, PDLIM7, NUSAP1, RCAN3, GABARAPL1, STX7, MMP9, RRAS, SGPP1, TRIB3, PGM3, ARL6IP6, INPP1, E2F2, CENPI, KIFC3, PLCB2,
MATCAP1, NIBAN2, SMAD6, ITGAX, PRNP, ATG16L2, CTNNA1, MICB, RNF149, MAPK9, CDK19, EEPD1, NCAPG, ARFGAP3, TMEM107, PTK2B, TRAF3IP3, DDX59, MYO1F, DHCR24, BTG2, PDE4DIP, ADAM19, H6PD, ARHGAP30,
OLIG1, HSD17B7, NDST1, CYLD, CLU, NDRG1, MEGF9, ERFL, SLC66A1, KCNK12, CUEDC1, GHRL, STIL, ARHGAP31, BCL6, LCP2, GPR132, ARHGEF40, SQLE, PDCD4, C5orf34, SNX14, C21orf58, TRIM69, ABHD4,
MAML3, SLC7A8, TUBA1A, ZNF300, RAB22A, UBE2H, PCNX2, LLGL2, KHNYN, APOBEC3B, QRICH2, SSH1, VWA5A, C6orf89, MNMIP1, INAVA, AGAP2, KLF6, SERPINA1, BNIP3L, JUN, PNPLA8, CLCN6, OSTF1, FMNL3,
LDLRAD4, LMBR1, ITPKA, LPXN, PLP2, CENPN, MTHFD2, WSB2, RNF19B, SH3TC1, ST3GAL1, OSBPL11, COPG1, RHOF, TREML2, SH3GLB1, NOL4L, BMF, CD69, SASH3, NTSR1, PIP4K2C, S1PR2, DVL2, CD53,
INTS6L, FADS2, JAG2, ARHGEF2, HMGCS1, ADAM28, FAM111A, ITGB2, C5AR1, SRGAP2B, CD82, PTTG1IP, CAPN7, SLC9A5, MSMO1, ANKRD42, SC5D, RHOQ, RACGAP1, ITGB7, DCLRE1A, SWAP70, MOB3A, SYNE2, MMP28,
PTPN9, PANX2, MKRN1, HMOX1, CASP3, FPR2, BCL11B, SFTPA2, CTSZ, KIF21B, NEDD4, OCSTAMP, ARHGAP27, TTLL3, R3HDM2, PLPP5, SMIM14, C22orf23, RGS3, EFNB2, SFXN3, GPAT3, CCNG2, KIF1B, DUSP5,
SLC25A40, TRAF1, ZWINT, FOXM1, UPP1, MELK, STK24, RNFT1, CHPF, IL4R, ARAP1, SLC2A3, RANBP9, VASH1, RHOH, SKAP2, LTF, RTL5, GRIPAP1, TPM4, NFE2L1, ACD, SPAG5, ARL2BP, COL15A1,
CHAC1, PEA15, GAS7, SH2D3C, GNG2, PLXNB2, B4GALNT1, SLC9A1, CDC42SE1, MFSD6, S100A4, WWC3, DAB2IP, CDKN2D, MMP14, INPP5F, YWHAZ, OGA, ARID3A, TK2, CDS2, PTPN18, FOXP4, RRM2, ZBTB7B,
KATNAL1, FILIP1L, KLF2, ETV1, FSCN1, PACS1, NEU4, RNF168, GLIPR1, MINDY1, DUSP10, CYP51A1, FPR1, WDR1, TIPE1, LDLRAP1, HEXB, KCNE3, TRIM38, OGG1, IFIH1, STARD4, SEL1L3, DMWD, FDFT1,
NBR1, IDH1, SLC31A2, SEC14L2, IL17RA, CAPN2, DRC9, EHD1, FLOT2, TSNAX, MXRA7, GPR160, PHLPP1, CALM1, AHR, HVCN1, BBC3, CD58, RDH11, VSIR, ADORA3, UBA7, CKAP2, LSP1, BCL2L1,
FZD1, CACNA2D4, CAP1, H3C13, ATP2A3, ADCY7, ANXA2, PLAUR, FMNL1, IDI1, PTPRE, PXDN, ZNF791, ZCCHC8, DTX3L, OPRL1, DHRS2, SREBF1, DNAJC4, ITSN1, ABI3, NHERF1, LPIN2, VAT1, IFI16,
SRD5A1, KLF13, GPR84, SNX20, SLC4A2, TGM5, SPNS1, ACVR1, SCN3A, PLSCR2, INSIG1, MCUB, EGFL7, TNFAIP3, OSCAR, PHTF1, TES, LMO7, ADGRE2, CDK1, SLX4, MAFG, LDLR, CTSB, RAB27A,
ZER1, ABHD3, STC2, B4GALT1, ARHGEF9, SH3GLB2, SH2B3, LRP11, DUSP4, NLRP12, PPP1R16B, YPEL5, VGLL4, GKAP1, CLIP1, NRBP1, ATP6V1B2, ADD1, CDC25B, EHBP1L1, WDR76, RHOB, ATP6AP1, TP53I11, UBE2L6,
ATF3, NFKBIA, TNFRSF10D, SMAD7, ZNF469, SSBP3, MYO7B, PREX1, LASP1NB, SH3PXD2B, LMF2, WARS1, MVD, CCDC82, ECM1, PSTPIP1, HBEGF, ICAM1, BSDC1, NPC1, CERS4, SBF1, DUSP6, OAS3, SUCO,
ANXA5, SIRPB1, CCND3, CNN2, MCAM, NCAPG2, PTP4A2, RRAGC, RAB11FIP4, YIPF5, MTMR11, NFKB2, NFKBIZ, ASB2, STOX1, KBTBD2, TSC22D3, HMGCR, TMX4, ZCCHC24, ADM2, WDR81, OPRK1, NRP1, USO1,
SESN2, ACER3, XIRP1, PLEKHG2, DNASE1L1, RAC2, ETV5, CCR1, BCL9L, ILK, BCL3, SLC35A5, ELOVL6, SCD, ARHGAP9, TCN2, FCER1G, NMT2, DNMT3B, MMUT, MEF2A, EVI2A, SKA1, TNFRSF12A, ADGRG3,
RXRA, TNFRSF14, NFATC1, CC2D1B, ADGRE5, RFX2, CBX4, OPTN, NGFR, ERC2, TNFAIP2, ATP6V0A1, BICDL1, DYSF, CCL20, LPIN1, OSTM1, PPP1R13B, CYFIP2, TLE3, RAPGEF1, TMBIM6, KLHDC7B, LONRF1, EGR1,
PPP1R15A, SERPINE2, MYO1G, PLXND1, ITPRIP, VEGFA, SNX10, ARPC5, ZFYVE21, PLEKHO2, PLCH1, IFITM10, SHCBP1, STXBP1, ZBTB18, RALB, GRAP, RASAL3, LYN, RAB1A, STBD1, IQGAP3, DHCR7, CHMP5, GOLGA2,
TOX4, PCYOX1, GRIK3, ZNF319, ABTB1, DOCK8, TIMP2, SUN2, MUSK, DNM1, SERPINB8, FOSL2, NAMPT, SPATA2L, TAGAP, SLC12A6, GAB2, SPINT1, LRP10, MARCHF3, ACOT11, STX1A, FLOT1, GTSE1, CD101,
CXCR3, RIPK1, IFT80, HJURP, PCDHB16, GPR180, SPRING1, HCK, PRC1, KLHL2, SLC20A1, ENO2, MCMBP, TXNDC16, INKA2, PSEN1, PTP4A3, IRF2BPL, COPB1, TNIP1, CHI3L1, FZD7, CREBL2, TAPBP, PLXNA3,
NAB2, INAFM2, CYTH4, CLCN4, PFKFB4, ST3GAL6, SOAT1, PILRA, FAM177A1, CCDC88B, ALOX5AP, TOR4A, DENND5A, TNFSF14, ALAS1, C2orf72, CIC, CDKN2C, GPR108, HLA-E, LFNG, STK40, DDIT4, TRIOBP, MVK,
NCF2, CYSTM1, SGMS1, TTYH3, GTPBP2, DDX60L, IFNGR2, RAB6A, MOV10, ATAD2, BIRC3, RGS1, NEK6, LAPTM5, VIM, TXNIP, ATG9A, PHLDA1, UBL3, NHLRC3, ETV4, TRIM8, IL16, ADAM8, SLC37A1,
TREM1, IKBKE, PAG1, AP1S2, RSPH3, CMTM3, VASP, TNF, APOBR, RGS16, CYTH2, LACC1, CCNJL, STX3, SMC6, SLFN13, MAST3, LITAF, LRRC25, INPPL1, HPSE, C3, PLAU, FHOD1, DDX60,
LONP1, MAP3K6, TMC8, N4BP3, COG4, JMJD6, TM7SF2, ZFP36L1, ACSS2, CLSTN3, FGR, ZSWIM4, CUL7, GCH1, RUNX3, CDPF1, B3GNT2, SLC41A2, CYTH1, SIDT2, FAM43A, PNPLA7, OSGIN1, TSG101, PPP1R18,
PCK2, MICAL1, TYK2, NAGK, VLDLR, E2F7, ARHGAP25, PRR33, STX5, SYNJ2, C2CD2L, IDUA, CKAP2L, IRF7, MICALL1, RBM23, DAPP1, TNFRSF10B, NPC2, SREBF2, FBRS

Down-regulated or lower (1139):
AAMP, AARSD1, AASDHPPT, AATF, ABCB10, ABCE1, ABCF1, ABCF2, ABT1, ACBD6, ACO2, ACOD1, ACSL5, ACSL6, ADAM15, ADAT2, ADD2, ADGRA3, ADISSP, ADRB2, ADSL, ADSS2, AEBP1, AEN, AFG3L2,
AFMID, AGK, AGMAT, AGPAT5, AHCY, AIFM1, AIMP2, AIRIM, AK1, AK2, AK4, AK8, AKAP1, AKAP8, AKT2, ALDH18A1, ALDH1B1, ALG1, ALG14, ALG3, ALG5, ALKBH2, ALKBH4, ANAPC10, ANAPC5,
ANAPC7, ANKLE1, ANKRD55, ANP32A, ANPEP, APBA2, APEX1, APRT, ARHGDIB, ARL14EP, ARL4A, ARMC6, ASIC1, ASMTL, ASPNAT, ASS1, ATAD3A, ATAD3B, ATIC, ATP5F1A, ATP5F1B, ATP5MC1, ATP5MC3, ATP5PB, ATPAF1,
ATXN10, AZU1, B3GALT6, B4GALT2, B4GALT5, BAG1, BAHCC1, BBS5, BCCIP, BCLAF1, BCS1L, BDH1, BEND3, BEX2, BFAR, BID, BLMH, BMS1, BNIP3, BOLA2-SMG1P6, BOP1, BTK, BYSL, BZW2, C15orf61,
C1QBP, C20orf96, C3orf80, C8orf33, CA2, CA8, CACYBP, CALR, CAMKK2, CARNMT1, CARS2, CCAR2, CCDC25, CCDC66, CCDC86, CCNB1IP1, CCNC, CCND2, CCT2, CCT3, CCT4, CCT5, CCT6A, CCT7, CCT8,
CD163L1, CD302, CD320, CD33, CD44, CDC20, CDCA7, CDCA7L, CDK2AP1, CDK6, CDV3, CEBPA, CEBPZ, CENPV, CENPX, CEP83, CFAP298, CFL2, CHCHD10, CHCHD3, CHCHD4, CHCHD6, CHD1L, CHEK2, CHID1,
CHLSN, CHORDC1, CHST10, CHST12, CIAPIN1, CITED2, CIZ1, CLCF1, CLEC11A, CLN6, CLNS1A, CLPTM1L, CLUH, CMSS1, CNBP, CNDP2, COA4, COA7, COASY, COCH, COG2, COL23A1, COLGALT1, COMMD9, COPS2,
COPS7B, COQ8A, COX11, CPSF6, CRELD1, CRELD2, CS, CSE1L, CTDP1, CTPS1, CTSC, CTSG, CUEDC2, CUL1, CUTC, CYB5A, CYP2W1, DAXX, DCAF13, DCAF4, DCPS, DCTN1, DCTPP1, DCUN1D5, DDB1,
DDN, DDX1, DDX10, DDX18, DDX19A, DDX24, DDX27, DDX41, DDX49, DDX51, DDX54, DDX55, DDX56, DENND1A, DERL3, DESI2, DGKG, DHODH, DHX30, DHX34, DHX37, DHX9, DIPK1B, DIS3L, DIS3L2,
DKC1, DLAT, DLGAP3, DMAC1, DNAAF3, DNAAF5, DNAJA3, DNAJC11, DNAJC12, DNAJC19, DNAJC2, DNAJC5, DNPH1, DNTTIP2, DOHH, DPAGT1, DPCD, DPF2, DPH2, DPH5, DPP7, DRG2, DUS1L, DUS3L, DUS4L,
DUSP2, DVL1, DZIP1, E2F4, EARS2, EBNA1BP2, ECD, ECHDC1, ECSIT, EEF1E1, EEF2KMT, EFTUD2, EHMT2, EI24, EIF1AX, EIF2B3, EIF2B5, EIF3B, EIF3C, EIF3D, EIF3E, EIF3I, EIF3J, EIF3M, EIF4A1,
EIF4A2, EIF4B, EIF4E, EIF4G1, EIF4H, EIF5AL1, EIF5B, ELAC2, ELAVL1, ELP2, ELP3, EMG1, EMILIN2, ENO1, ENTR1, EPX, ERAL1, ERCC2, ERI3, ESD, ESPNL, ETFA, ETFDH, EXOSC2, EXOSC5,
EXOSC7, FAAP100, FABP5, FABP7, FAM162A, FAM216A, FARSA, FARSB, FASTKD1, FASTKD2, FASTKD4, FBL, FBRSL1, FBXL19, FBXL6, FBXO25, FBXO41, FBXW9, FCF1, FDXACB1, FGFBP3, FKBP4, FLAD1, FOXRED1, FRAT2,
FTSJ1, FTSJ3, FUOM, FUT4, FXN, GALNT14, GALNT2, GALNTL6, GAR1, GART, GATAD2A, GATB, GATC, GATD3, GCDH, GCFC2, GCSH, GEMIN4, GEMIN5, GEMIN7, GFM1, GFUS, GHDC, GLYAT, GMPS,
GNL2, GNL3, GNPDA1, GOT2, GPATCH4, GPD1L, GPHRA, GPR85, GRAMD4, GRPEL1, GRSF1, GRWD1, GSPT1, GSTK1, GTF2F2, GTF2H4, GTF3A, GTPBP3, GTPBP4, GTPBP6, GTSF1, GUF1, GYS1, H3C13, HAGHL,
HBS1L, HDAC2, HDDC2, HDGF, HDHD2, HDHD5, HEATR3, HGH1, HIBCH, HIRA, HMBS, HMGA1, HMOX2, HNRNPC, HNRNPDL, HNRNPH3, HNRNPL, HNRNPM, HOXB13, HOXD13, HPDL, HSH2D, HSP90AA1, HSP90AB1, HSP90B1,
HSPA4, HSPA4L, HSPA5, HSPA8, HSPA9, HSPBP1, HSPD1, HSPE1, HSPH1, HYOU1, IARS2, IDH3A, IDH3B, IFITM2, IFRD2, IFT57, IGFBP7, IGLL1, ILF2, ILF3, IMMT, IMP4, IMPACT, IMPDH1, IMPDH2,
INPP5E, INTS10, INTS13, INTS9, IPO4, IPO5, IQCK, ISCA1, ISG20L2, ISOC2, ITGA4, JMJD4, JMY, JPT2, KANK1, KARS1, KAT14, KAT2A, KBTBD11, KCNH2, KCNK5, KCNN2, KDF1, KDM1A, KIAA0930,
KICS2, KLF16, KNOP1, KPTN, L3MBTL2, LARS1, LAS1L, LDHA, LDHB, LDLR, LEO1, LETM1, LMNB2, LPCAT1, LPO, LRFN4, LRIG3, LRP3, LRPPRC, LRRC14, LRRC34, LRRC59, LRRC8D, LSM10, LSM12,
LSM2, LTV1, LUC7L, LY6E, LYAR, LZTR1, MACROD1, MAEA, MAFK, MAGEB2, MAGED1, MAIP1, MAK16, MAN2B1, MANF, MARS2, MAT2A, MATK, MBLAC2, MCAT, MCCC1, MCM3, MCM6, MCM7, MCRIP2,
MDH2, MECR, MEN1, MEST, METAP1D, METAP2, METTL1, METTL13, METTL26, METTL2A, METTL5, METTL8, MFNG, MIMS1, MIPEP, MLC1, MLEC, MLLT1, MMS19, MNDA, MOGS, MON1A, MORC2, MORN2, MPO,
MRM1, MRPL12, MRPL16, MRPL21, MRPL24, MRPL3, MRPL30, MRPL38, MRPL39, MRPL4, MRPL47, MRPL58, MRPS17, MRPS18A, MRPS18B, MRPS2, MRPS23, MRPS25, MRPS26, MRPS27, MRPS30, MRPS34, MRPS35, MRPS5, MRPS7,
MRPS9, MRRF, MRS2, MRTO4, MS4A3, MSH6, MSTO1, MT1E, MT1X, MTA1, MTA3, MTARC2, MTFP1, MTG2, MTHFD1, MTHFD1L, MTIF2, MTPAP, MTREX, MTRR, MTSS2, MTX1, MX2, MYB, MYBBP1A,
MYC, MYCBP, MYLIP, NAA15, NAA25, NADK, NAGPA, NARS2, NASP, NAT10, NAT14, NCLN, NCOA3, NDRG4, NDUFA10, NDUFA5, NDUFA8, NDUFA9, NDUFAB1, NDUFAF4, NDUFAF6, NDUFS3, NDUFV1, NELFCD, NEU3,
NEURL1, NF2, NFE2, NGDN, NHP2, NIFK, NIP7, NIPSNAP2, NKAPD1, NKD2, NKRF, NLE1, NLN, NME1, NME2, NME3, NME4, NMT1, NOB1, NOC2L, NOC3L, NOC4L, NOL10, NOL11, NOL6,
NOL7, NOL8, NOL9, NOLC1, NOMO1, NOMO2, NOP14, NOP16, NOP2, NOP56, NOP58, NPM1, NPM3, NPRL3, NR1D2, NR2F2, NREP, NRROS, NSA2, NSMCE2, NSMF, NSUN5, NT5DC3, NTHL1, NTPCR,
NUCB2, NUDC, NUDT11, NUFIP1, NUP37, NUP42, NUP54, NUP88, NUP93, NUS1, OGDHL, OGFOD1, OGFOD3, OGFR, OLA1, OXNAD1, P2RY2, P2RY8, P4HB, PA2G4, PABPC1, PABPC4, PAICS, PAK1IP1, PALM2AKAP2,
PALS2, PARP1, PARVB, PATZ1, PCCB, PCDHB11, PCDHGA5, PCID2, PDCD11, PDCD2, PDCD2L, PDCD7, PDF, PDHA1, PDIA3, PDIA4, PDIA5, PDIA6, PDSS1, PDXP, PEBP1, PELP1, PEMT, PES1, PEX3,
PFAS, PFDN1, PFDN4, PFKP, PGAM5, PGK1, PGM1, PHB1, PHB2, PHKA1, PIGU, PIGW, PIGY, PINX1, PITRM1, PIWIL4, PLAA, PLAC8, PLD6, PLPPR3, PMPCA, PNO1, PNPO, PNPT1, PODXL2,
POFUT1, POGLUT1, POLD1, POLD2, POLDIP2, POLE2, POLE3, POLR1B, POLR1D, POLR1G, POLR1H, POLR2D, POLR3E, POLR3H, POLRMT, PPA1, PPA2, PPAN-P2RY11, PPIL1, PPM1G, PPP1CC, PPP1R14B, PPP1R27, PPP2R2D, PPP6R1,
PPRC1, PPT1, PPT2, PPY, PRDX3, PRDX4, PRKAR1B, PRMT1, PRMT5, PRMT6, PRMT7, PRPF19, PRPS1L1, PRR3, PRRT4, PRSS57, PRTN3, PSMB2, PSMD1, PSMD14, PSMD6, PSMD7, PSME3, PTCD1, PTCD3,
PTDSS1, PTGES2, PTGES3, PTPN2, PTPN3, PTRH2, PUM3, PUS1, PUS7, PWP1, PWP2, PYCR3, PYGL, PYURF, QDPR, QSOX2, QTRT1, QTRT2, RAB38, RAB8A, RABEPK, RABL2B, RAI1, RAN, RANBP1,
RANBP3, RAP1GDS1, RARS1, RASGRP2, RBFA, RBM19, RBM28, RBM3, RBM6, RBMX, RCC1, RCC1L, RCC2, RCL1, RDH14, REPIN1, REPS1, REXO2, REXO4, RFNG, RFT1, RIOK1, RIOK2, RIOX2, RNASE2,
RNASE3, RNF126, RNF8, RPF1, RPF2, RPIA, RPL14, RPL26L1, RPL7L1, RPP40, RPUSD1, RPUSD2, RPUSD4, RRP12, RRP15, RRP1B, RRP7A, RRP9, RRS1, RSAD1, RSL1D1, RTF1, RUVBL1, RUVBL2, RWDD2B,
RXYLT1, S100A9, SAFB, SAMM50, SART1, SCAP, SCARB1, SCLY, SCMH1, SCO1, SCO2, SCRIB, SDAD1, SDF2L1, SDF4, SDHD, SEC63, SEH1L, SERBP1, SERPINB10, SET, SETD6, SETMAR, SF3A3, SF3B5,
SFPQ, SFSWAP, SFXN4, SGF29, SGTA, SHLD2, SHQ1, SIGMAR1, SIRAL2, SKIC8, SLC16A1, SLC17A9, SLC19A1, SLC20A2, SLC25A10, SLC25A19, SLC25A21, SLC25A26, SLC25A39, SLC27A4, SLC29A1, SLC33A2, SLC35F2, SLC37A4, SLC38A5,
SLC39A14, SLC39A3, SLC43A1, SLC43A3, SLC5A6, SLC75A1, SLC7A2, SLIRP, SLPI, SMARCA4, SMIM30, SMYD2, SMYD5, SNAPC4, SND1, SNU13, SNUPN, SNX5, SOAT1, SORD, SOWAHD, SOX12, SPATC1L, SPNS2, SRFBP1,
SRGN, SRMS, SRP68, SRP72, SRPRB, SRRT, SRSF2, SRSF6, SSB, SSBP4, SSR3, SSRP1, ST13, ST3GAL4, STARD7, STEAP3, STEEP1, STIP1, STMN3, STOML2, SUMO2, SUPT16H, SUPV3L1, SURF6, SYNCRIP,
SYNGAP1, SYNGR1, TAF11, TAF1C, TAF9, TANGO6, TANK, TARBP1, TARS2, TBC1D1, TBC1D15, TBL2, TBL3, TBX1, TBX3, TCF7L1, TCOF1, TCP1, TCTN3, TELO2, TENT5A, TENT5C, TERF2, TERT, TESMIN,
TEX10, TFAP4, TFB1M, TFB2M, TFDP1, TFDP2, TGFBRAP1, TGIF2, THAP12, THAP4, THRA, THUMPD2, THYN1, TIMCC, TIMM13, TIMM17A, TIMM21, TIMM22, TIMM44, TIMM50, TIMM8A, TIPIN, TM7SF3, TMCO6, TMED10,
TMED3, TMEM109, TMEM161A, TMEM183A, TMEM201, TMEM203, TMEM50B, TMEM69, TMEM70, TMX2, TNFAIP8, TOMM20, TOMM22, TOMM34, TOMM40, TOMM40L, TOMM70, TONSL, TOP1MT, TOR1AIP2, TPRN, TRA2B, TRAP1, TRAPPC2L, TRIAP1,
TRIM13, TRIM14, TRIM65, TRIP13, TRIP6, TRMT10C, TRMT5, TRMT61A, TRMU, TRUB2, TSEN2, TSEN54, TSFM, TSLIG3B, TSPO, TSR1, TTC19, TTC27, TTLL12, TUBGCP4, TUFM, TWNK, TXNDC5, TYW3, U2AF2,
U2SURP, UBA5, UBAC1, UBE2E1, UBE2G2, UBE2N, UBIAD1, UBL7, UBQLN4, UBXN8, UCHL5, UCK2, UCKL1, UMPS, UNC5C, UNC93B1, UNG, UQCC1, UQCRC2, URB1, URI1, USP32, USP39, UTP14A, UTP18,
UTP20, UTP3, UTP4, UTP6, VAMP8, VAPA, VARS1, VARS2, VCP, VDAC1, VDAC3, VTI1B, WARS2, WDCP, WDR12, WDR3, WDR33, WDR35, WDR4, WDR43, WDR46, WDR59, WDR70, WDR74, WDR75,
WDR77, XPNPEP3, XPO6, XRCC2, XRCC5, XRCC6, YARS1, YARS2, YBX3, YDJC, YTHDF2, YWHAE, ZBED8L, ZBTB12, ZBTB2, ZC3H15, ZC3H7A, ZC3H8, ZC3HC1, ZMAT2, ZMYND19, ZNF121, ZNF22, ZNF263, ZNF343,
ZNF346, ZNF496, ZNF512B, ZNF566, ZNF581, ZNF593, ZNF598, ZNF629, ZNF667, ZNF691, ZNF692, ZNF8, ZNF839, ZNRD2

Set: GSE201309 4 V 8 MATRINE HUMAN
Study: GSE201309
